Organism: Homo sapiens
Source: Enrichr library RNAseq Automatic GEO Signatures Human
Set type: genes differentially expressed between conditions of a GEO RNA-seq study

Up-regulated or higher (250):
A4GALT, AARS1, ADCY7, ADGRE5, ADRA1B, AKNA, AKR1B10, AKR1C1, ALDH1A3, ANKRD11, AP2A2, AP3D1, ARHGEF16, ARHGEF2, ARID5A, ARMC6, ARPC1B, ASNS, ATF4, ATF5, ATP5F1D, ATXN2L, AXL, BCL2L1, BEX2,
BOP1, BRD4, CAPN2, CARM1, CARS1, CC2D1A, CD276, CD68, CDH13, CDH4, CEBPB, CH17-264B6.4, CHAC1, CORO2B, CPA4, CSMD2, CTC-360G5.8, CTC-429P9.4, CYB5R2, DBNDD2, DDIT3, DDIT4, DHX34, DHX37, DKK1,
DMWD, DNAJB1, DPF3, DPP3, DPP9, DYRK3, EEF2, EEIG1, EGR1, EIF3CL, EIF4EBP1, ELF4, EPHB2, ESYT1, EVC, FAM20C, FAM86DP, FBLIM1, FLCN, FLNB, FLYWCH1, FOSL1, FOXK1, FSTL3, FYN,
GADD45A, GATAD2A, GDF15, GMPR, GOT1, GPRC5A, GPT2, GRWD1, GSDME, GSTO1, GTPBP2, HELZ2, HGS, HK2, HKDC1, HMOX1, HOMER3, HSPA5, IFI35, IFRD2, IL4R, IPO4, IRAK1, IRAK2, ITGA5,
JDP2, KCNG1, KDR, KIF21B, KLHDC7B, KLHL29, KRT81, LAMA5, LARP6, LIMK1, LOC102724560, LONP1, LTBP1, LURAP1L, MAP2K3, MAPKAPK3, MARS1, MDGA1, METTL27, MKNK2, MOCS1, MOGS, MPP4, MRPL52, MTHFD2,
MX2, MYBBP1A, MYC, MYD88, MYDGF, NCDN, NCOR2, NEU1, NFASC, NHSL1, NLRC5, NOVA2, NPAS2, NRP2, NTNG1, NUDT1, OAF, P4HA2, PARP10, PCDH1, PCK2, PDE2A, PFDN2, PHGDH, PHLDA2,
PITPNM2, PITPNM3, PKD1, PLAUR, PLEC, PLEKHF1, PLPP4, PMEPA1, POLR2A, PPIF, PPP1R15A, PRKAR1B, PRMT2IP, PROCR, PSAT1, PSMC4, PUS1, PVR, PXK, PXN, PYCR1, PYGB, QSOX1, RAB43, RARA,
RBCK1, REEP4, RELB, RNF187, RP11-468E2.2, RPL35, RPS6KA2, RPS6KA4, RRP9, RTN4RL2, S100A16, S1PR1, SACK1G, SAMD4B, SARS1, SCN9A, SEMA7A, SEPHS2, SERPINE1, SESN2, SH2B3, SHFL, SHISA5, SHMT2, SIPA1L3,
SLC16A2, SLC1A5, SLC3A2, SLC45A3, SLC6A9, SLC7A1, SLC7A5, SLCO4A1, SPHK1, SPINDOC, SPOCD1, SPOCK1, SPR, SPRED3, SPSB1, SPX, SQSTM1, SRM, SRXN1, ST6GALNAC4, STC2, STMN3, STX1A, TAP1, TAP2,
TBX3, THBS2, THSD4, TIMM44, TLN2, TM4SF19, TMEM158, TNFRSF12A, TRIB3, TRIM25, TTLL12, UNC5B, UPP1, VAC14, VARS1, VEGFA, WARS1, WHRN, WIZ, YARS1, YRDC, ZMIZ1, ZNF205, ZNF469, ZNF598

Down-regulated or lower (250):
ABI3BP, ADAMTS16, ADD3, AGGF1, AGL, AJAP1, ALCAM, ALG10B, AP000769.1, ARHGAP42, ARHGAP5, ARHGEF9, ARID4A, ARID4B, ARL13B, ATAD2, ATM, ATP11B, ATP11C, ATP2B1, B3GNT5, BARD1, BCHE, BCLAF1, BIRC2,
BLTP1, BLTP3B, BRCA1, BRIP1, BTG2, CACNA2D1, CADM1, CALD1, CASP8AP2, CAST, CCAR1, CCDC14, CCDC34, CCP110, CD24, CDH11, CDK1, CEBPZ, CENPC, CENPK, CEP135, CEP295, CEP57, CERT1, CHD1,
CHD9, CHM, CHN1, CLK1, CNR1, COL11A1, CPAP, CPLANE1, CSE1L, CUL4B, CUL5, CWC22, CWF19L2, DBF4, DCP2, DEK, DENND1B, DIAPH3, DLGAP5, DMXL1, DNAJB14, DOCK10, DYNC1I2, ECT2, EDIL3,
ELOVL6, ERBIN, EXOC5, FABP7, FAM111A, FAM111B, FAM13C, FANCL, FAR1, FER, FGF2, FILIP1, FRG1, GABPA, GULP1, HAUS3, HAUS6, HIF1A, HLTF, HMCN1, HMGCS1, HMMR, HSP90AA1, HSP90B1, IFT80,
IGIP, IQGAP2, ISY1-RAB43, ITGAV, KIAA1586, KIF18A, KIF20B, KIF5B, KLHL13, KLHL24, KNTC1, KRCC1, LARGE1, LCA5, LEPR, LGR4, LIMCH1, LMBRD2, LRRC40, LRRC58, LTN1, LUC7L3, LYSMD3, MANEA, MATR3,
MBNL3, MCM10, MIER1, MOB1B, MOSPD2, MRE11, MSH2, MT1F, MYBL1, NCAPG, NDC80, NEURL1B, NPY1R, NSRP1, NTN4, NTRK3, OBI1, OGFRL1, OPA1, OSBPL8, OSTM1, PAXBP1, PCDH20, PDGFD, PDGFRA,
PDS5B, PHF10, PHF3, PIK3CA, PJA2, PLOD2, PNISR, POLK, PPIG, PPIL4, PPP1CB, PRP4K, PRPF40A, PSD3, PSIP1, PTAR1, RANBP2, RAPGEF4, RB1, RB1CC1, RBM25, RDX, RECQL, RFX3, RICTOR,
RLF, RNF145, RPGRIP1L, RSF1, SASS6, SCAF11, SCAMP1, SCUBE3, SEC62, SEMA3A, SEMA3C, SESTD1, SKIC3, SLC1A3, SLC5A3, SLF1, SMARCAD1, SMC2, SMC3, SPDL1, SREK1, SRSF11, STAG2, STARD4, STON1,
SUCO, TAX1BP1, TBC1D8B, THOC2, TIA1, TMEM106B, TMEM123, TMF1, TMTC1, TOP2A, TOP2B, TPM4, TRIM2, TRIM23, TSLIG3B, TTC14, TTC3, TWSG1, TYMS, U2SURP, UACA, UBA6, UGCG, UNC5D, USP32P1,
USP32P3, USP8, UTRN, VTCN1, WASHC4, WDHD1, WNT2B, XRCC2, ZBTB41, ZC3H6, ZEB1, ZFYVE16, ZHX1, ZNF12, ZNF292, ZNF614, ZNF638, ZNF644, ZNF678, ZNF714, ZNF804A, ZNF83, ZNF84, ZNF93, ZRANB2

Gene set: Yap1 U251 Stably App GSE100891 1
Study: GSE100891
